Set: 14d COL
Species: Rattus norvegicus
Database: Enrichr library TG GATES 2020
Set type: genes differentially expressed in rat or human cells and tissues after a compound
Resource: https://toxico.nibiohn.go.jp/english/

Genes (61):
- Ajuba (ajuba LIM protein)
- Ankzf1 (ankyrin repeat and zinc finger peptidyl tRNA hydrolase 1)
- Atp2a2 (ATPase sarcoplasmic/endoplasmic reticulum Ca2+ transporting 2)
- Atp5if1 (ATP synthase inhibitory factor subunit 1)
- Bcl6 (BCL6, transcription repressor)
- Bcl7c (BAF chromatin remodeling complex subunit BCL7C)
- Ca2 (carbonic anhydrase 2)
- Ca3 (carbonic anhydrase 3)
- Col5a2 (collagen type V alpha 2 chain)
- Comp (cartilage oligomeric matrix protein)
- Cxcl1 (C-X-C motif chemokine ligand 1)
- Cyp26b1 (cytochrome P450, family 26, subfamily b, polypeptide 1)
- Cyp4a8 (cytochrome P450, family 4, subfamily a, polypeptide 8)
- Cyp8b1 (cytochrome P450 family 8 subfamily B member 1)
- Dab1 (DAB adaptor protein 1)
- Dhfr (dihydrofolate reductase)
- Dmgdh (dimethylglycine dehydrogenase)
- Egr1 (early growth response 1)
- Elapor1 (endosome-lysosome associated apoptosis and autophagy regulator 1)
- Epcam (epithelial cell adhesion molecule)
- Fam117a (family with sequence similarity 117, member A)
- Fitm2 (fat storage-inducing transmembrane protein 2)
- Gramd4 (GRAM domain containing 4)
- Gsta3 (glutathione S-transferase alpha 3)
- Hipk3 (homeodomain interacting protein kinase 3)
- Irf2 (interferon regulatory factor 2)
- Klf12 (KLF transcription factor 12)
- Lgals2 (galectin 2)
- LOC100911946 (uncharacterized LOC100911946)
- LOC100912622
- Lysmd4 (LysM domain containing 4)
- Mef2c (myocyte enhancer factor 2C)
- Osbpl3 (oxysterol binding protein-like 3)
- Pbsn (probasin)
- Phtf1 (putative homeodomain transcription factor 1)
- Pira2 (paired-Ig-like receptor A2)
- Pklr (pyruvate kinase L/R)
- Pkp4 (plakophilin 4)
- Ppl (periplakin)
- Prox1 (prospero homeobox 1)
- Pspc1 (paraspeckle component 1)
- Ptbp2 (polypyrimidine tract binding protein 2)
- Rnf19a (ring finger protein 19A, RBR E3 ubiquitin protein ligase)
- RT1-Da (RT1 class II, locus Da)
- RT1-Db1 (RT1 class II, locus Db1)
- S1pr2 (sphingosine-1-phosphate receptor 2)
- Slc25a51l1 (solute carrier family 25, member 51 like 1)
- Slc38a3 (solute carrier family 38, member 3)
- Spink1 (serine peptidase inhibitor, Kazal type 1)
- Sult1c2a (sulfotransferase family 1C member 2A)
- Synm (synemin)
- Tada1 (transcriptional adaptor 1)
- Tank (TRAF family member-associated NFKB activator)
- Tfdp2 (transcription factor Dp-2)
- Tmem144 (transmembrane protein 144)
- Tppp (tubulin polymerization promoting protein)
- Ucp2 (uncoupling protein 2)
- Ugt2b1 (UDP glucuronosyltransferase 2 family, polypeptide B1)
- Urb1 (URB1 ribosome biogenesis factor)
- Vsig10 (V-set and immunoglobulin domain containing 10)
- Wfdc21 (WAP four-disulfide core domain 21)
